# CRCGN017_MCF10A.WT.HP_24H:H14

Organism: Homo sapiens
Source: Harmonizome dataset Carcinogenome Chemical Perturbation Carcinogenicity Signatures
Set type: small molecule perturbation
Association: gene-small molecule perturbation associations by differential expression of gene following small molecule perturbation
Measurement: gene expression by L1000 assay

benzoin 33.49 um perturbation at 24 h in MCF10A.WT.HP (Carcinogenome)

Increased expression (21):
RELB ST3GAL5 WASF3 ZW10 HERC6 CTNNAL1 ACAA1 NPDC1 CGRRF1 PKN1 THAP12 CLNS1A SMARCD2 NARS2 OLFML2B GSTZ1 TNK1 NFKB1 CTNNB1 MBIP HBA1

Decreased expression (42):
- NUSAP1 (nucleolar and spindle associated protein 1)
- GDF15 (growth differentiation factor 15)
- HAT1 (histone acetyltransferase 1)
- MAPK13 (mitogen-activated protein kinase 13)
- TARBP1 (tRNA guanosine 2 -O-methyltransferase TARBP1)
- CHIC2 (cysteine rich hydrophobic domain 2)
- SGK1 (serum/glucocorticoid regulated kinase 1)
- MRPS2 (mitochondrial ribosomal protein S2)
- NSDHL (NAD(P) dependent 3-beta-hydroxysteroid dehydrogenase NSDHL)
- PPP1R26 (protein phosphatase 1 regulatory subunit 26)
- MSMO1 (methylsterol monooxygenase 1)
- DNAJA3 (DnaJ heat shock protein family (Hsp40) member A3)
- PAEP (progestagen associated endometrial protein)
- NDUFAF1 (NADH:ubiquinone oxidoreductase complex assembly factor 1)
- YPEL5 (yippee like 5)
- RAI14 (retinoic acid induced 14)
- ATXN7 (ataxin 7)
- RPAP1 (RNA polymerase II associated protein 1)
- THAP11 (THAP domain containing 11)
- FAT4 (FAT atypical cadherin 4)
- RTF1 (RTF1 homolog, Paf1/RNA polymerase II complex component)
- RRM2 (ribonucleotide reductase regulatory subunit M2)
- MAP4K3 (mitogen-activated protein kinase kinase kinase kinase 3)
- CTSW (cathepsin W)
- EXD3 (exonuclease 3'-5' domain containing 3)
- MTERF3 (mitochondrial transcription termination factor 3)
- FMNL3 (formin like 3)
- KEL (Kell metallo-endopeptidase (Kell blood group))
- UBAC1 (UBA domain containing 1)
- IL3 (interleukin 3)
- ALG12 (ALG12 alpha-1,6-mannosyltransferase)
- DNAJC17 (DnaJ heat shock protein family (Hsp40) member C17)
- ADAMTS3 (ADAM metallopeptidase with thrombospondin type 1 motif 3)
- ITPR1 (inositol 1,4,5-trisphosphate receptor type 1)
- PTCD1 (pentatricopeptide repeat domain 1)
- CHAMP1 (chromosome alignment maintaining phosphoprotein 1)
- MREG (melanoregulin)
- RDH8 (retinol dehydrogenase 8)
- HYAL4 (hyaluronidase 4)
- SPG11 (SPG11 vesicle trafficking associated, spatacsin)
- EOLA1 (endothelium and lymphocyte associated ASCH domain 1)
- PPP1R15A (protein phosphatase 1 regulatory subunit 15A)
